# CPC009 VCAP 24H-BRD-K45205755-10.0

Organism: Homo sapiens
Source: Enrichr library LINCS L1000 Chem Pert
Set type: genes differentially expressed after treatment with a drug or compound
Resource: https://clue.io/

Up-regulated or higher (54):
CD81, CRTC3, SRGN, SLC30A10, AMT, POLD4, RFPL2, MYLK, PLXNA1, SPPL2B, PLSCR2, SLC29A1, ARID1A, CDKN2A, CANT1, KDSR, ZXDC, ABCA1, PLXNB1, RNASEH2A, ERGIC3, MBNL2, BNC2, SRPK3, CEP97,
CASKIN2, ACTL8, NRF1, CDHR1, EP300, CYP3A43, CDC5L, SLC22A1, ZXDB, SYNGR3, POLR3F, FLAD1, ERLIN1, BMP3, TMEM267, AMZ2, PODXL, B3GALT1, CLN3, PLXDC1, RBM34, CD55, MMP1, CRY2, CA5BP1,
ATP2B2, SQLE, ANKRD12, CDKN2D

Down-regulated or lower (19):
GMNN, DTX2, MTMR7, IL16, APBA1, ALG12, DYRK1B, RAB11B, CYP2A7, ATP2B1, ABRAXAS2, ATP6V1A, BZW1, ARIH1, ADRA1A, C1orf35, ZNRF4, ABHD6, USP7
